Fedratinib (hydrochloride hydrate)_A-172
Homo sapiens, Harmonizome dataset Tahoe Therapeutics Tahoe 100M Perturbation Atlas

Fedratinib (hydrochloride hydrate) perturbation in A-172 cell line (Tahoe Therapeutics)

Set type: drug perturbation
Association: gene-drug perturbation associations by differential expression of gene following drug perturbation
Measurement: gene expression by RNA-seq

Increased expression (100):
- ABCA1 (ATP binding cassette subfamily A member 1)
- KCNMA1 (potassium calcium-activated channel subfamily M alpha 1)
- SPARC (secreted protein acidic and cysteine rich)
- NDRG1 (N-myc downstream regulated 1)
- GAPDH (glyceraldehyde-3-phosphate dehydrogenase)
- HSP90B1 (heat shock protein 90 beta family member 1)
- DLG1 (discs large MAGUK scaffold protein 1)
- SERPINE1 (serpin family E member 1)
- LDHA (lactate dehydrogenase A)
- BNIP3L (BCL2 interacting protein 3 like)
- CANX (calnexin)
- OGA (O-GlcNAcase)
- STC1 (stanniocalcin 1)
- B2M (beta-2-microglobulin)
- VIM (vimentin)
- FNDC3B (fibronectin type III domain containing 3B)
- SDC4 (syndecan 4)
- P4HA1 (prolyl 4-hydroxylase subunit alpha 1)
- SPTBN1 (spectrin beta, non-erythrocytic 1)
- FLNB (filamin B)
- PALM2AKAP2 (PALM2 and AKAP2 fusion)
- ELL2 (elongation factor for RNA polymerase II 2)
- GBE1 (1,4-alpha-glucan branching enzyme 1)
- COL3A1 (collagen type III alpha 1 chain)
- BACE2 (beta-secretase 2)
- RHOBTB3 (Rho related BTB domain containing 3)
- IFIT3 (interferon induced protein with tetratricopeptide repeats 3)
- SEPTIN9 (septin 9)
- SH3BP5 (SH3 domain binding protein 5)
- UBC (ubiquitin C)
- ARRDC3 (arrestin domain containing 3)
- MYOF (myoferlin)
- CD109 (CD109 molecule)
- MYH9 (myosin heavy chain 9)
- ACTG1 (actin gamma 1)
- HSP90AB1 (heat shock protein 90 alpha family class B member 1)
- KLF7 (KLF transcription factor 7)
- LOXL2 (lysyl oxidase like 2)
- PBX3 (PBX homeobox 3)
- MT2A (metallothionein 2A)
- INSIG2 (insulin induced gene 2)
- SOX9 (SRY-box transcription factor 9)
- FNIP1 (folliculin interacting protein 1)
- NR3C1 (nuclear receptor subfamily 3 group C member 1)
- SBF2 (SET binding factor 2)
- COPA (coat protein complex I subunit alpha)
- FAM107B (family with sequence similarity 107 member B)
- TTC3 (tetratricopeptide repeat domain 3)
- RAI1 (retinoic acid induced 1)
- NAV2 (neuron navigator 2)
- HIVEP2 (HIVEP zinc finger 2)
- ZEB1 (zinc finger E-box binding homeobox 1)
- INSIG1 (insulin induced gene 1)
- USP34 (ubiquitin specific peptidase 34)
- MBNL2 (muscleblind like splicing regulator 2)
- TPM3 (tropomyosin 3)
- ZNF292 (zinc finger protein 292)
- ESYT2 (extended synaptotagmin 2)
- APP (amyloid beta precursor protein)
- CYLD (CYLD lysine 63 deubiquitinase)
- SETD5 (SET domain containing 5)
- ITGB1 (integrin subunit beta 1)
- ADM (adrenomedullin)
- NGLY1 (N-glycanase 1)
- SLC39A11 (solute carrier family 39 member 11)
- CD99 (CD99 molecule (Xg blood group))
- MARCHF6 (membrane associated ring-CH-type finger 6)
- MXI1 (MAX interactor 1, dimerization protein)
- SEPTIN7 (septin 7)
- SPAG9 (sperm associated antigen 9)
- KDM3A (lysine demethylase 3A)
- TEAD1 (TEA domain transcription factor 1)
- SFTPA2 (surfactant protein A2)
- SUCO (SUN domain containing ossification factor)
- SLC25A37 (solute carrier family 25 member 37)
- FNBP1 (formin binding protein 1)
- ASAP1 (ArfGAP with SH3 domain, ankyrin repeat and PH domain 1)
- GLG1 (golgi glycoprotein 1)
- DSPP (dentin sialophosphoprotein)
- SOS1 (SOS Ras/Rac guanine nucleotide exchange factor 1)
- PJA2 (praja ring finger ubiquitin ligase 2)
- NUCKS1 (nuclear casein kinase and cyclin dependent kinase substrate 1)
- ZFP36L1 (ZFP36 like 1 zinc finger CCCH-type)
- ATP13A3 (ATPase 13A3)
- PLOD2 (procollagen-lysine,2-oxoglutarate 5-dioxygenase 2)
- MSI2 (musashi RNA binding protein 2)
- IFIT2 (interferon induced protein with tetratricopeptide repeats 2)
- DSCAM (DS cell adhesion molecule)
- IQGAP1 (IQ motif containing GTPase activating protein 1)
- RASA2 (RAS p21 protein activator 2)
- MSN (moesin)
- UBA6 (ubiquitin like modifier activating enzyme 6)
- PHC3 (polyhomeotic homolog 3)
- SSBP2 (single stranded DNA binding protein 2)
- SLC2A3 (solute carrier family 2 member 3)
- C1D (C1D nuclear receptor corepressor)
- MT1X (metallothionein 1X)
- TM4SF1 (transmembrane 4 L six family member 1)
- APAF1 (apoptotic peptidase activating factor 1)
- ASPH (aspartate beta-hydroxylase)

Decreased expression (100):
- COL8A1 (collagen type VIII alpha 1 chain)
- ADAMTS6 (ADAM metallopeptidase with thrombospondin type 1 motif 6)
- IGFBP3 (insulin like growth factor binding protein 3)
- MEIS2 (Meis homeobox 2)
- CACNA2D3 (calcium voltage-gated channel auxiliary subunit alpha2delta 3)
- NAV1 (neuron navigator 1)
- DCBLD2 (discoidin, CUB and LCCL domain containing 2)
- GLIS3 (GLIS family zinc finger 3)
- MX2 (MX dynamin like GTPase 2)
- SUCNR1 (succinate receptor 1)
- KCNQ5 (potassium voltage-gated channel subfamily Q member 5)
- CAVIN1 (caveolae associated protein 1)
- ZBTB20 (zinc finger and BTB domain containing 20)
- LOX (lysyl oxidase)
- PODXL (podocalyxin like)
- RNF213 (ring finger protein 213)
- MAP1B (microtubule associated protein 1B)
- TMSB10 (thymosin beta 10)
- HSPB1 (heat shock protein family B (small) member 1)
- SAMD9 (sterile alpha motif domain containing 9)
- EHBP1 (EH domain binding protein 1)
- TENM3 (teneurin transmembrane protein 3)
- SP100 (SP100 nuclear body protein)
- EXT1 (exostosin glycosyltransferase 1)
- HLCS (holocarboxylase synthetase)
- DKK1 (dickkopf Wnt signaling pathway inhibitor 1)
- PSD3 (pleckstrin and Sec7 domain containing 3)
- S100A10 (S100 calcium binding protein A10)
- RAD51B (RAD51 paralog B)
- SH3KBP1 (SH3 domain containing kinase binding protein 1)
- CUX1 (cut like homeobox 1)
- LDLRAD4 (low density lipoprotein receptor class A domain containing 4)
- RBMS3 (RNA binding motif single stranded interacting protein 3)
- PRSS23 (serine protease 23)
- RIGI (RNA sensor RIG-I)
- ATRX (ATRX chromatin remodeler)
- S100A4 (S100 calcium binding protein A4)
- FRMD5 (FERM domain containing 5)
- PRRX1 (paired related homeobox 1)
- IFITM1 (interferon induced transmembrane protein 1)
- SERPINB6 (serpin family B member 6)
- PDE1C (phosphodiesterase 1C)
- WARS1 (tryptophanyl-tRNA synthetase 1)
- PARD3 (par-3 family cell polarity regulator)
- HSP90AA1 (heat shock protein 90 alpha family class A member 1)
- FN1 (fibronectin 1)
- LPP (LIM domain containing preferred translocation partner in lipoma)
- PDE4D (phosphodiesterase 4D)
- ZC3HAV1 (zinc finger CCCH-type containing, antiviral 1)
- VEGFC (vascular endothelial growth factor C)
- MBNL1 (muscleblind like splicing regulator 1)
- HMGB1 (high mobility group box 1)
- SERPINE2 (serpin family E member 2)
- RPL35A (ribosomal protein L35a)
- MARCKS (myristoylated alanine rich protein kinase C substrate)
- TUBB (tubulin beta class I)
- SLC38A1 (solute carrier family 38 member 1)
- BRIP1 (BRCA1 interacting DNA helicase 1)
- CEP112 (centrosomal protein 112)
- CRIM1 (cysteine rich transmembrane BMP regulator 1)
- UGGT2 (UDP-glucose glycoprotein glucosyltransferase 2)
- HOXD10 (homeobox D10)
- CDH13 (cadherin 13)
- TPM1 (tropomyosin 1)
- RPL36 (ribosomal protein L36)
- CDK6 (cyclin dependent kinase 6)
- PARP14 (poly(ADP-ribose) polymerase family member 14)
- GNGT1 (G protein subunit gamma transducin 1)
- PLXNA2 (plexin A2)
- SLFN5 (schlafen family member 5)
- GARS1 (glycyl-tRNA synthetase 1)
- RPLP2 (ribosomal protein lateral stalk subunit P2)
- PHPT1 (phosphohistidine phosphatase 1)
- DCLK2 (doublecortin like kinase 2)
- RPL28 (ribosomal protein L28)
- PMP22 (peripheral myelin protein 22)
- TRABD2B (TraB domain containing 2B)
- PCDH7 (protocadherin 7)
- EGFR (epidermal growth factor receptor)
- BAZ1B (bromodomain adjacent to zinc finger domain 1B)
- ARHGAP26 (Rho GTPase activating protein 26)
- EIF2AK2 (eukaryotic translation initiation factor 2 alpha kinase 2)
- HERC6 (HECT and RLD domain containing E3 ubiquitin protein ligase family member 6)
- RPL34 (ribosomal protein L34)
- IL1RAPL1 (interleukin 1 receptor accessory protein like 1)
- IQCJ-SCHIP1 (IQCJ-SCHIP1 readthrough)
- CRADD (CARD and death domain containing adaptor protein)
- RPL35 (ribosomal protein L35)
- SYT1 (synaptotagmin 1)
- MYL12A (myosin light chain 12A)
- RPS19 (ribosomal protein S19)
- FRMD4A (FERM domain containing 4A)
- CFLAR (CASP8 and FADD like apoptosis regulator)
- EXOC4 (exocyst complex component 4)
- AOPEP (aminopeptidase O (putative))
- ODAD2 (outer dynein arm docking complex subunit 2)
- LINGO2 (leucine rich repeat and Ig domain containing 2)
- IFI16 (interferon gamma inducible protein 16)
- CCL5 (C-C motif chemokine ligand 5)
- VTI1A (vesicle transport through interaction with t-SNAREs 1A)
